Set: BRD-A22783572_-666_HEPG2_6.0_h_10.0_um
Species: Homo sapiens
Database: Harmonizome dataset LINCS L1000 CMAP Signatures of Differentially Expressed Genes for Small Molecules
Set type: small molecule perturbation
Association: gene-small molecule associations by differential expression of gene following small molecule perturbation
Measurement: gene expression by L1000 assay

Increased expression (65):
- HMGCS1 (3-hydroxy-3-methylglutaryl-CoA synthase 1)
- RND3 (Rho family GTPase 3)
- LDLR (low density lipoprotein receptor)
- CD58 (CD58 molecule)
- THBS1 (thrombospondin 1)
- KRT6B (keratin 6B)
- MAB21L2 (mab-21 like 2)
- MSMO1 (methylsterol monooxygenase 1)
- CASP2 (caspase 2)
- 1060P11.3
- PHLDA2 (pleckstrin homology like domain family A member 2)
- CYP51A1 (cytochrome P450 family 51 subfamily A member 1)
- TMEM45A (transmembrane protein 45A)
- CDKN1A (cyclin dependent kinase inhibitor 1A)
- TUBB6 (tubulin beta 6 class V)
- SQSTM1 (sequestosome 1)
- KRT14 (keratin 14)
- AQP3 (aquaporin 3 (Gill blood group))
- IER3 (immediate early response 3)
- KLF6 (KLF transcription factor 6)
- PRNP (prion protein (Kanno blood group))
- SRSF6 (serine and arginine rich splicing factor 6)
- CST6 (cystatin E/M)
- FOSL2 (FOS like 2, AP-1 transcription factor subunit)
- ICAM1 (intercellular adhesion molecule 1)
- MCL1 (MCL1 apoptosis regulator, BCL2 family member)
- EREG (epiregulin)
- AREG (amphiregulin)
- CKS2 (CDC28 protein kinase regulatory subunit 2)
- THBS2 (thrombospondin 2)
- UGCG (UDP-glucose ceramide glucosyltransferase)
- FOSL1 (FOS like 1, AP-1 transcription factor subunit)
- TJP2 (tight junction protein 2)
- SLC7A11 (solute carrier family 7 member 11)
- SLC31A2 (solute carrier family 31 member 2)
- SERPINE1 (serpin family E member 1)
- TSC22D2 (TSC22 domain family member 2)
- PPP1R15A (protein phosphatase 1 regulatory subunit 15A)
- CST3 (cystatin C)
- CHIC2 (cysteine rich hydrophobic domain 2)
- SPARC (secreted protein acidic and cysteine rich)
- DNAJB1 (DnaJ heat shock protein family (Hsp40) member B1)
- VNN1 (vanin 1)
- NNMT (nicotinamide N-methyltransferase)
- F2RL1 (F2R like trypsin receptor 1)
- INHBA (inhibin subunit beta A)
- CXCL14 (C-X-C motif chemokine ligand 14)
- TPM4 (tropomyosin 4)
- KLK7 (kallikrein related peptidase 7)
- BIRC2 (baculoviral IAP repeat containing 2)
- MAFF (MAF bZIP transcription factor F)
- SAT1 (spermidine/spermine N1-acetyltransferase 1)
- CD55 (CD55 molecule (Cromer blood group))
- S100A7 (S100 calcium binding protein A7)
- ARMCX3 (armadillo repeat containing X-linked 3)
- CASP7 (caspase 7)
- SSR3 (signal sequence receptor subunit 3)
- ARF4 (ARF GTPase 4)
- CCN1 (cellular communication network factor 1)
- MICAL2 (microtubule associated monooxygenase, calponin and LIM domain containing 2)
- KRT7 (keratin 7)
- DHCR7 (7-dehydrocholesterol reductase)
- AKAP12 (A-kinase anchoring protein 12)
- CD24 (CD24 molecule)
- SOX4 (SRY-box transcription factor 4)

Decreased expression (29):
ABCB6, AKR1C1, AKR1C2, AKR1C3, CAP2, CDKN2C, CEBPA, CKB, CPA3, DLEU1, ERBB2, FCGBP, GATA3, GCLC, GNG11, GSTM3, HNMT, LEF1, MPPED2, NR2F6, NUDT11, PKIA, PLBD1, PLPP3, SPON1,
SPRY1, TBX3, WNT5A, ZNF586
